Gene set: LJP005 BT20 24H-mitoxantrone-10
Species: Homo sapiens
Database: Enrichr library LINCS L1000 Chem Pert
Set type: genes differentially expressed after treatment with a drug or compound
Resource: https://clue.io/

Up-regulated or higher (70):
ID4, COL6A1, HSD17B6, IL6, SCD5, STC1, SERPINF1, ENO2, MXRA7, TF, TCF4, SPON1, GLUL, GPNMB, MAN2A1, SRPRA, SLC1A3, ITIH2, AHSG, MEIS1, GAGE3, SOHLH2, ILRUN, WT1, GFPT2,
ADRB2, MYLK, TFPI, SCD, DMD, APOM, TMSB15A, SERPIND1, CHI3L1, MYH11, TMT1A, RBP4, C3AR1, AKAP12, LAMP5, HLA-DMA, ICAM3, CES1, EXPH5, ESR1, ERBB4, SPRY1, LEFTY2, IRS1, ENPP1,
FRY, SELENOP, IFRD2, TXNIP, GAB2, MCL1, SOD2, APOE, SDC2, SFRP4, HP, SLC4A4, PEG3, AGT, SPARCL1, ASPN, IGFBP3, GLRX, PTGS2, GPR88

Down-regulated or lower (101):
AKR1B10, ANXA3, AP2B1, ARID4B, ARMCX6, ARNT2, ARPC1B, ATF4, ATMIN, BASP1, BCR, CA2, CAMK2G, CAPNS1, CCNB2, CCND1, CCND2, CDC20, CDC25B, CDC42, CDH1, CENPF, CHGB, CKS1B, COTL1,
CPNE1, CRK, CXCL13, CXCL14, DAG1, DNAJB1, FGFR2, FHL2, FN1, GABRP, GATA3, GLOD4, GNAI2, H2AZ1, HMG20B, HSPA6, ID1, ILF2, IVNS1ABP, JPT1, KRT14, KRT17, KRT19, KRT6B, KRT7,
LGALS3BP, LIMCH1, LXN, LY75, MAGEA3, MAGEA6, MALL, MIA, MKNK2, MSMB, MTHFD2, NEFH, NQO1, OAT, OAZ1, OLFM4, PACSIN2, PDIA3, PLCB4, PLPP2, POLR2I, PRMT1, PROM1, PRSS8, PSAT1,
RAD23B, RARRES1, RIPK4, S100A7, SACM1L, SCAND1, SEPTIN9, SERPINE1, SKIC8, SLC5A6, SLC7A1, SLPI, SMC4, SPINT2, SYNCRIP, TAGLN2, TBC1D4, TCN1, TKT, TPD52L1, TPM1, TRIM16, USP22, VAPB, VGLL1,
YWHAQ
